# MCM5

Organism: Homo sapiens
Source: CM4AI KOLF21J CRISPRi Gene Perturbation Atlas, Harmonizome

Up-regulated genes (458):
ABHD16A, ACACB, ACADS, ACKR4, ACOT11, ADCY2, AGPAT2, AKR1C3, AKTIP, ALDH6A1, ALG12, ALG2, ALKBH7, ALPK1, ANKRD23, ANKRD65, APOBEC3D, APOBEC3H, APOL2, ARHGAP25, ARHGAP9, ARHGEF5, ARL4D, ARL8A, ARMC3,
ARMC7, ARMH1, ARMH4, ASTE1, ATP13A1, ATP2A1, AZI2, B3GLCT, BBS2, BEGAIN, BET1L, BLZF1, BMAL1, BMF, BMP8B, BNIP3L, BORCS5, BORCS7, C11orf52, C19orf47, C1orf122, C1orf50, C1QTNF2, C5AR1, C6orf89,
CALHM6, CAMKV, CARD10, CASP2, CBX7, CCDC106, CCDC15, CCDC62, CCNP, CD101, CD70, CD99, CDCA3, CDIPT, CDK16, CEP120, CEP131, CERS2, CFAP161, CHD1L, CHST1, CIART, CIMAP2, CKAP2L, CLK3,
CNGA4, CNTNAP3C, CNTROB, COG1, COL10A1, COL12A1, COX8A, CPTP, CRELD2, CSAD, CSNK2A1, CSRNP2, CUZD1, DDB2, DENND2C, DET1, DEUP1, DHRS12, DIO2, DNAAF3, DNAJB2, DNAJC6, DOCK10, DOCK2, DPM3,
DPY19L4, DPYSL4, DRD3, DTX1, DUSP11, DUSP2, DXO, EDARADD, EDEM3, EFCAB7, EFNA2, EFNB2, EIF1AD, EIF3H, ELOVL1, EMP3, ENDOV, ENTR1, EPDR1, ERCC6, ERI2, ERP29, ESR2, EXOC6, F2RL1,
FASTKD3, FAT4, FBXL15, FBXL3, FBXO48, FBXW5, FCGRT, FGF1, FGF22, FIGNL1, FOS, FREM3, FRRS1, FRRS1L, FSD1, FXYD1, G3BP2, GABRA2, GABRB2, GADD45B, GADD45G, GALNT16, GATD1, GDF3, GET4,
GJC2, GLA, GLB1, GLDN, GMNC, GNE, GOLGA8A, GOT1, GPR108, GPR161, GPRIN3, GPSM2, H2AC8, H2BC12, H2BC15, HBEGF, HDAC10, HEATR4, HEMK2, HK2, HLA-F, HLF, HOMEZ, HPR, HSD11B1L,
HSD11B2, HSPA4L, HYLS1, ID4, IDUA, IFI35, IGSF5, IKBIP, ILDR1, INPP5E, INSYN2A, IQANK1, IRF3, ITPRID2, JKAMP, KANTR, KCNE2, KCNH2, KCNK17, KCTD21, KHDRBS3, KIF17, KIRREL3, KLC3, KLHDC2,
KLHDC7A, KLHL11, KLHL14, KPNA7, KSR2, LAT, LCTL, LEMD1, LEPR, LGALS14, LIAT1, LIFR, LINGO3, LOC730098, LOXL2, LPAR4, LPIN1, LYRM4, MAD2L1, MALL, MAP1B, MAP1LC3B2, MAP3K10, MAP9, MARCHF10,
MBD1, MBNL3, MEGF10-DT, MEMO1, MICAL1, MKRN2, MLST8, MOB4, MOCOS, MPP1, MRI1, MSRB3, MTERF2, MTFR2, MTRF1, MVB12A, MYBPC2, MYRF, MYRIP, MYT1, NAGS, NAT9, NAV3, NEB, NEIL2,
NEURL2, NEXN, NFKBIE, NKIRAS1, NME6, NMNAT3, NPIPB12, NPTXR, NPY1R, NSG1, NSUN3, NTRK1, NUDT5, NUP210L, NUP58, NXPH1, OGFR, OGG1, OLFML2B, OMG, OOSP3, OR13C3, ORMDL3, OSER1, OVCH2,
P2RX7, P2RY8, P4HA2, PBX4, PCDH15, PCSK9, PDE4C, PDE8B, PDGFRA, PDK2, PDLIM3, PEAK1, PET117, PHLDB1, PIANP, PIK3CB, PIP5KL1, PLA2G10, PLA2G15, PLEKHG4, PLXNC1, PML, PNMA1, PNMA3, PNMA6F,
PPP1R37, PPT2, PRAM1, PRIMA1, PRORP, PRSS23, PRX, PTCRA, PTPN7, PUS7, PYROXD1, RAB14, RAB3B, RANBP6, RAP1GAP, RAPGEF5, RASGRP3, RBM14, RDH10, RETSAT, RGPD8, RHBG, RHOB, RHOBTB2, RHOF,
RNF135, RNF166, RNF19B, RNF207, RNF31, RP9, RPH3AL, RSPO2, RSPO4, RUNX1, RUSF1, RWDD2A, S1PR2, SACK1D, SELENOH, SELENOP, SEMA3G, SETD3, SGTB, SH3BP5L, SHB, SHC3, SIRT5, SLC10A1, SLC15A1,
SLC19A3, SLC1A2, SLC26A8, SLC30A10, SLC35D1, SLC36A1, SLC45A4, SLC49A3, SLC4A3, SLC66A1, SLC67A1, SLC9B1, SLCO6A1, SMAGP, SORCS2, SPACDR, SPATC1, SPDYA, SPEF1, SPIN3, SREBF2, STAT2, STBD1, STEAP1, STK40,
STPG4, SUSD4, SV2A, SYCE1L, SYNPO, SYT3, SYTL5, TAC1, TAGLN3, TBC1D2, TCL1A, TESK1, TGDS, TGFBR3, TIGD6, TIMP4, TINAGL1, TINCR, TLCD5, TLL1, TMCO6, TMEM123, TMEM127, TMEM14B, TMEM218,
TMEM232, TMT1A, TNFRSF11B, TOP1, TOP3B, TRAF1, TRAF6, TRAIP, TRAPPC6B, TRIM5, TSPAN31, TSPAN7, TSPYL2, TSSK3, UBALD2, UBE2C, UPK3B, USP27X, USP40, VPS52, VWCE, WDPCP, WDR45B, WHR1, XKR8,
XRRA1, XYLT2, ZBED8, ZBTB2, ZBTB42, ZBTB48, ZC2HC1C, ZDHHC23, ZFAND4, ZFP2, ZFTRAF1, ZFYVE28, ZMAT1, ZNF107, ZNF112, ZNF205, ZNF226, ZNF227, ZNF239, ZNF283, ZNF300, ZNF343, ZNF395, ZNF408, ZNF501,
ZNF561, ZNF568, ZNF574, ZNF7, ZNF853, ZNF865, ZNF98, ZSCAN10
